# Gabazine

Organism: Homo sapiens
Source: Enrichr library LINCS L1000 Chem Pert Consensus Sigs
Set type: genes differentially expressed after treatment with a drug or compound
Resource: https://maayanlab.cloud/sigcom-lincs/#/Download

Up-regulated or higher (246):
ABCA8, ACTG2, ACTR3, ADAM23, AKIRIN1, ALDH1A1, ALOX5, ARHGAP6, ARHGDIB, ARL6IP1, ARPP19, ATP11B, ATP1A2, ATP6V1D, AUH, AZGP1, BACH2, BANK1, BIRC2, BNC2, CALD1, CAV2, CCDC86, CCL19, CCL2,
CCNA2, CCNB1, CD27, CD38, CD79A, CD79B, CDC25A, CDC45, CDK4, CDO1, CEACAM5, CENPF, CENPU, CHI3L2, CILP, CKS2, CLDN8, COL15A1, COL16A1, COL1A2, COL3A1, COL5A1, COL9A3, CPQ, CSF2RB,
CTSS, CXCL13, CXCL5, CYBA, DCLK1, DCN, DDX39A, DEGS1, DERA, DHDDS, DLK1, DNMT3B, DNTT, DTL, DUT, DYNLL1, ECM2, EDF1, EIF4A3, EIF5, EIF5A, EPB41L3, EPB41L4B, EPCAM, EPHB2,
ERAP2, FANCI, FBXO11, FCMR, FOXO1, FUCA1, GINS2, GPNMB, GPR19, GPRC5B, GTF2H5, HHEX, HMGB2, HNRNPAB, HOXC6, HSPA2, IGLL1, IKBKE, IL16, INA, INPP5F, INSM1, IQCK, ISL1, ITGA6,
ITM2A, JAM3, JPT1, KCND3, KCNE4, KPNA2, L1TD1, LANCL2, LCK, LEF1, LEFTY1, LIN28A, LITAF, LRRN3, LSM5, LSM7, LSR, LTB, LTF, LUM, MAF, MAN1C1, MAPK10, MATN2, MCM5,
MCM6, METTL1, MLF1, MLXIP, MMP12, MMP9, MOB4, MPHOSPH6, MS4A1, MSH6, MXRA8, MYBPC1, MYH10, NANOG, NARF, NBEA, NDN, NELL2, NID2, NME5, NNAT, NRIP3, NUDT15, NUP85, NUSAP1,
OGN, OLFM4, OPHN1, PBX3, PCNA, PCSK1, PDGFRL, PEG3, PIP, PKIA, PLA2G7, PLAAT3, PLCL1, PLCL2, PLK1, PLP1, PMP2, POLE2, POU2AF1, PPP1R1A, PPP2CA, PPP2R3C, PRKACB, PRKAR2B, PRPS1,
PRR11, PTPRC, PTPRN2, PTTG1, QPCT, QRSL1, RAB15, RALGDS, RARRES2, RBBP4, RELB, RELN, RFC3, RHOH, RRM2, RRS1, RUNX1T1, S100B, SAMD4A, SCD5, SELENOP, SEPHS1, SERPINB9, SERPINF1, SFRP4,
SIRPG, SLAMF7, SLC26A4, SNRPG, SNTB2, SPARC, SPINK1, SRC, SRSF3, SRSF7, STAG3, STAT3, STIMATE, STK10, TAC1, TBC1D4, TCF7, TCL1A, TCTN1, TENT5C, TFF3, TG, TGFB3, THBS4, TMEM123,
TMEM255A, TMEM87A, TMSB15A, TNFRSF12A, TOX3, TSHR, TSPAN31, TUBB, TUBB4B, TYMS, U2SURP, UCHL1, UGP2, VAMP1, VPS28, VRK2, WASHC4, WTAP, XPO7, ZNF207, ZNF721

Down-regulated or lower (248):
CES1, SFTPD, OBSL1, TES, BBOX1, TPP1, AQP3, INSIG1, CEACAM6, SLC33A1, NRGN, PRAF2, DPYSL2, TP63, TGM1, S100A14, MUC5B, KRT5, PDZK1IP1, EPS8, MST1, PEA15, SLC1A1, COL9A2, STK38L,
IFI44, KRT6B, AZU1, GDI1, FOSL2, PPP1R3C, CALR, SLC34A2, SHMT2, DEFB1, PRSS21, FCHO1, ABHD4, SIK1, DSC3, PDZK1, PLAC8, G6PD, ITGA3, MGAM, GAS6, CNPY3, MBOAT7, ARHGEF3, CDC42EP3,
LAMA5, IGFBP4, IL18, EMX2, FOLR1, MXI1, BST2, LAPTM4B, YES1, TRIM29, WBP2, FADS2, SLC67A1, FLNA, ID1, NUPR1, NOTCH3, NUCB1, MT1H, DHCR24, CX3CL1, FAM171A1, SERPINB5, BASP1, PSMF1,
PDZD2, OSMR, MGLL, SERPINH1, NRP1, IRAK1, PCSK1N, ALDH3B1, ABCC3, MSLN, KLK5, PTGS2, CLDN10, SCGB2A1, GLUD1, SLC26A2, SMARCC2, SVIL, PTP4A3, PAN2, CES2, TM4SF1, SLC47A1, CHI3L1, PTPN3,
SLC6A8, CEBPB, MSMO1, MEIS1, CD70, ADORA2B, ATP1A1, LYPD1, GSTA1, PLEKHM1, FADS1, DDIT4, CLTB, NPR3, SCD, PKM, IFI44L, TACSTD2, BAG3, DSG3, LAMP3, SULT1C2, BRD4, PDE2A, RBM47,
ATF3, TNFAIP1, KLK10, SFN, KRT8, GPD1L, EPHX1, CRYAB, GPX3, IMPA2, ACSL4, TMPRSS3, ARNT2, FGG, AQP1, KRT17, TSC22D1, ZNF185, LDOC1, NPTX2, INAVA, CCDC6, HERPUD1, KLK11, MTA1,
SFXN3, TPBG, KRT7, KRT6A, RAD23A, SQSTM1, RIDA, CLIC5, TNNC1, HDAC9, YBX3, CD55, SUPV3L1, SREBF2, ZNF768, MUC16, PRKCI, CDKN1A, ANPEP, HGF, SLC17A3, LGALS2, ABCC4, FSCN1, CA12,
ALDH3B2, TRIP6, VPS72, GLO1, GSTM3, TICAM1, LGALS3, SCGB1D2, ODC1, OLFML2A, CST3, LY6E, CP, NDRG1, FZD6, IRS2, MN1, NOTCH2, SERPINE2, COXFA4L2, KRT16, AKR1C3, SOX9, HMOX1, SPRR2B,
TGFB1, PFKM, DNAJA3, CDH6, CA2, RAB29, EPN2, WIPI1, CBS, ALDH3A2, S100A8, DENND1B, AHR, FDPS, PAK1, TPSAB1, FEZ1, PKP1, SCGB1A1, IDH1, TFPI, PLCB1, SPRY1, KAZN, ENPEP,
TPSB2, PTX3, SLPI, MDFIC, GALNT6, ACKR1, KRT14, TPD52L1, NT5E, BTG3, FCN3, ALCAM, S100A2, PPL, HMGCS1, C4BPA, PLA2G4A, DSP, BMP2, SLC37A4, PI3, ADAMTS1, BCAM
